Organism: Homo sapiens
Source: Harmonizome dataset Tahoe Therapeutics Tahoe 100M Perturbation Atlas
Set type: drug perturbation
Association: gene-drug perturbation associations by differential expression of gene following drug perturbation
Measurement: gene expression by RNA-seq

Increased expression (100):
- SLC12A2 (solute carrier family 12 member 2)
- GPHN (gephyrin)
- ITGA6 (integrin subunit alpha 6)
- DSPP (dentin sialophosphoprotein)
- MDM2 (MDM2 proto-oncogene)
- FAT1 (FAT atypical cadherin 1)
- PABPC1 (poly(A) binding protein cytoplasmic 1)
- GOLGA4 (golgin A4)
- MUC6 (mucin 6, oligomeric mucus/gel-forming (gene/pseudogene))
- RNF43 (ring finger protein 43)
- EREG (epiregulin)
- CEMIP (cell migration inducing hyaluronidase 1)
- FTH1 (ferritin heavy chain 1)
- ITPR2 (inositol 1,4,5-trisphosphate receptor type 2)
- PTEN (phosphatase and tensin homolog)
- RNF145 (ring finger protein 145)
- TRIM2 (tripartite motif containing 2)
- LDHA (lactate dehydrogenase A)
- LRBA (LPS responsive beige-like anchor protein)
- TBC1D5 (TBC1 domain family member 5)
- ETS2 (ETS proto-oncogene 2, transcription factor)
- SHROOM3 (shroom family member 3)
- CDC42BPA (CDC42 binding protein kinase alpha)
- NALF1 (NALCN channel auxiliary factor 1)
- SLCO1B3 (solute carrier organic anion transporter family member 1B3)
- LMO7 (LIM domain 7)
- SLC7A11 (solute carrier family 7 member 11)
- CD46 (CD46 molecule)
- KMT2C (lysine methyltransferase 2C)
- ARHGAP32 (Rho GTPase activating protein 32)
- SPTBN1 (spectrin beta, non-erythrocytic 1)
- TTC3 (tetratricopeptide repeat domain 3)
- SCD (stearoyl-CoA desaturase)
- DERA (deoxyribose-phosphate aldolase)
- USP6NL (USP6 N-terminal like)
- PNISR (PNN interacting serine and arginine rich protein)
- PELI1 (pellino E3 ubiquitin protein ligase 1)
- CDH17 (cadherin 17)
- PTBP3 (polypyrimidine tract binding protein 3)
- ERBIN (erbb2 interacting protein)
- TGFBR2 (transforming growth factor beta receptor 2)
- ASCC3 (activating signal cointegrator 1 complex subunit 3)
- ABHD2 (abhydrolase domain containing 2, acylglycerol lipase)
- P4HA1 (prolyl 4-hydroxylase subunit alpha 1)
- MON2 (MON2 regulator of endosome-to-Golgi trafficking)
- RFX7 (regulatory factor X7)
- CLTC (clathrin heavy chain)
- SLC35A3 (solute carrier family 35 member A3)
- KLF3 (KLF transcription factor 3)
- ANK3 (ankyrin 3)
- GOLGB1 (golgin B1)
- GSK3B (glycogen synthase kinase 3 beta)
- FNBP4 (formin binding protein 4)
- SENP6 (SUMO specific peptidase 6)
- DSG2 (desmoglein 2)
- CADPS (calcium dependent secretion activator)
- EPCAM (epithelial cell adhesion molecule)
- RBM39 (RNA binding motif protein 39)
- EHF (ETS homologous factor)
- AKAP9 (A-kinase anchoring protein 9)
- PTPRE (protein tyrosine phosphatase receptor type E)
- REV3L (REV3 like, DNA directed polymerase zeta catalytic subunit)
- TXNRD1 (thioredoxin reductase 1)
- PTK2 (protein tyrosine kinase 2)
- GDF15 (growth differentiation factor 15)
- EPRS1 (glutamyl-prolyl-tRNA synthetase 1)
- SCAF11 (SR-related CTD associated factor 11)
- SERINC5 (serine incorporator 5)
- VPS13C (vacuolar protein sorting 13 homolog C)
- PNN (pinin, desmosome associated protein)
- TAF1D (TATA-box binding protein associated factor, RNA polymerase I subunit D)
- CASK (calcium/calmodulin dependent serine protein kinase)
- HSD17B12 (hydroxysteroid 17-beta dehydrogenase 12)
- LGR4 (leucine rich repeat containing G protein-coupled receptor 4)
- HUWE1 (HECT, UBA and WWE domain containing E3 ubiquitin protein ligase 1)
- NPM1 (nucleophosmin 1)
- GPCPD1 (glycerophosphocholine phosphodiesterase 1)
- PAPOLA (poly(A) polymerase alpha)
- CHD9 (chromodomain helicase DNA binding protein 9)
- KDM7A (lysine demethylase 7A)
- THOC2 (THO complex subunit 2)
- DENND4C (DENN domain containing 4C)
- TMF1 (TATA element modulatory factor 1)
- FOXP1 (forkhead box P1)
- CACNB2 (calcium voltage-gated channel auxiliary subunit beta 2)
- TBL1XR1 (TBL1X/Y related 1)
- CHD1 (chromodomain helicase DNA binding protein 1)
- PCCA (propionyl-CoA carboxylase subunit alpha)
- ABHD17C (abhydrolase domain containing 17C, depalmitoylase)
- TC2N (tandem C2 domains, nuclear)
- MED13 (mediator complex subunit 13)
- DSCAM (DS cell adhesion molecule)
- PTPN4 (protein tyrosine phosphatase non-receptor type 4)
- MMP12 (matrix metallopeptidase 12)
- MBD5 (methyl-CpG binding domain protein 5)
- WDR43 (WD repeat domain 43)
- PUM2 (pumilio RNA binding family member 2)
- GCLC (glutamate-cysteine ligase catalytic subunit)
- OGA (O-GlcNAcase)
- BCLAF1 (BCL2 associated transcription factor 1)

Decreased expression (100):
HSP90B1, HSPA5, TMSB10, TPT1, CD55, VCL, AHNAK, GAPDH, NPSR1, HSP90AA1, TPM4, ATP1B1, ACTG1, ONECUT3, NDRG1, RPS8, RPS27A, FLNB, RPLP1, ANTXR2, RPL23, MYO1E, PKM, PSD3, RPS12,
LOC112694756, PITPNC1, PTMA, PDLIM5, ACTN4, GPRC5A, RPL34, UBC, RPL35A, RPL9, P4HB, LAMA4, S100A10, RPS6, EGFR, GBE1, ASPH, SLC35F3, PDIA4, IER3, S100A6, RPS25, CALR, ERO1A, RPL26,
RPL37A, ITGB1, SLC2A1, USP53, GREB1L, SLC38A2, FBXO11, ZSWIM6, RPS24, EXT1, ERRFI1, RPL31, F3, RPLP2, GNB1, EGR1, KLF5, JUN, MT2A, SERPINE2, RPS17, GRB10, RPS20, MAML3, GRIN2B,
ITGA2, MYH9, TFF1, RPL36, RPL28, DCBLD2, RPS19, PALLD, RAP1B, MCL1, SOX4, HERPUD1, AGR2, RPL19, RIGI, IFRD1, RPL37, KLF6, TPM1, MBNL1, INTS6, FTL, RPL12, SQSTM1, LGALS3

Set: Perindopril (erbumine)_LS 180
Perindopril (erbumine) perturbation in LS 180 cell line (Tahoe Therapeutics)
